# DA-29-ZD04_1uM

Organism: Homo sapiens
Source: Harmonizome dataset NIBR DRUG-seq U2OS MoA Box Gene Expression Profiles
Set type: drug perturbation
Association: gene-drug perturbation associations by differential expression of gene following drug perturbation
Measurement: gene expression by RNA-seq

Dose=1uM, Losartan, AGTR1 gene inhibitor targeting AGTR1 (Novartis, 3961)

Increased expression (25):
MYL2 PHPT1 RPL31 C19orf33 RPL35 RPS29 CRYAB SCAND1 TNNI3 MVP RPS19 NDUFA3 RPL28 RPL37 TMEM258 RHOG MRPL13 RPL18A GAPDH RPS13 KRT18 FAU LSM7 COX6B1 SH3D19

Decreased expression (2):
CBX1, LRRC37B

Link: https://pubchem.ncbi.nlm.nih.gov/compound/3961
